Organism: Homo sapiens
Source: Enrichr library RNAseq Automatic GEO Signatures Human
Set type: genes differentially expressed between conditions of a GEO RNA-seq study

Up-regulated or higher (250):
ABCC10 AC241585.1 ADCY10P1 AGRN AKAP1 ALDH7A1 AMT AMY2B ANGPT1 ANKRD10 ANKRD36 AP1G2 AP4B1 APOBEC3C APOBEC3D APOBEC3F APOBEC3G ARHGAP4 ARHGAP42P4 ARHGEF1 ARHGEF16 ARHGEF19 ARHGEF40 ARK2C BEND7
BHLHE41 BID BMP1 BTN3A1 BTN3A2 CACHD1 CALN1 CD274 CD276 CD37 CD40 CELF6 CERS2 CHD3 CHRNA7 CHST9 CIMAP1B CLDN15 CLU CMTR1 CNPY3 CNTNAP3B COL4A5 CPA6 CREBZF
CRTAP CTC1 CTSF CTSS CX3CL1 CYP2D6 DCST2 DENND3 DENND5A DGKD DGLUCY DNAH1 DSE EDARADD EFHD2 ENTPD6 EVL FAAH FAM193B FBF1 FCHSD2 FES FGF1 FGFR2 FHL2
FLT3LG FMNL3 FOXQ1 G0S2 GALT GATD3 GCA GEN1 GGA2 GOLGA2P5 GOLGA8B GPRASP1 GPRC5C GSDMD GSTM2 HDAC10 HELZ HEXD HIGD2A HOXB2 HOXB4 HSPG2 IDUA IGSF9 IL11RA
INPP5D INPPL1 IQCB1 IQGAP3 ISL2 ISYNA1 ITGA2 ITGA3 ITGA6 ITGB4 JADE2 JUN KCNJ2 KIAA0040 KRT15 KRTCAP3 L3MBTL1 LAMA5 LAMB3 LAPTM5 LAT LCAT LDLRAD2 LENG8 LIG1
LPAR6 LRIG1 LTBP3 MAN2A2 MARK1 MBOAT1 MCF2L MEIS2 MICAL3 MLLT6 MTR MXRA5 N4BP2L1 NEIL1 NPDC1 NPIPP1 NTF4 NTN4 NTN5 NUP210 OLFML2A OSBPL7 PARP10 PARP14 PARP8
PATZ1 PDGFA PGGHG PGM2L1 PHF1 PHF19 PHYHIP PILRB PIP4K2B PITPNM1 PKD1P6 PLA2G6 PLCB2 PLXNA3 POFUT2 POMGNT1 PRAM1 PRICKLE4 PRKACB PSMB10 PTK7 PTPRK PTPRS RALGDS RARA
RASSF10 RERG RGL4 RGS18 RHBDL3 RMP64 RNF207 RP11-33O4.2 RP11-958N24.1 RPS6KA1 S100PBP SCARA3 SEC31B SESTD1 SFRP1 SHFL SIGIRR SLC16A2 SLC16A5 SLC25A29 SLC25A38 SLC27A1 SLC4A4 SLFN13 SMAD3
SMIM10L2A SPRY2 SSBP4 ST6GALNAC2 STAG3L5P STON1 SULT1A1 SYNJ2BP TCAF1 TCF7 TCIRG1 TIA1 TIMP3 TJAP1 TLE2 TLR9 TMEM132A TMEM263 TMEM63A TNFRSF14 TNS3 TNS4 TP53I13 TPBG TRIM22
TSPOAP1 TTBK2 TTLL3 TTYH3 TUBGCP6 UBA7 URB1 VASH1 WASF1 WLS YBX2 ZBTB20 ZCCHC3 ZCWPW1 ZDHHC17 ZDHHC2 ZMAT1 ZMYM3 ZNF136 ZNF195 ZNF302 ZNF559 ZNF704 ZNF768 ZYX

Down-regulated or lower (250):
METRNL, ALOXE3, VEGFA, GPSM1, AVPI1, DNAH3, CTD-2021K4.1, RP11-73M18.2, RAB9A, EEPD1, BICD2, CGNL1, PPIF, PLD1, NEBL, SFT2D2, A2ML1, DPCD, BMAL2, MAP4K4, GJB2, SERPINB8, SDCBP2, CTSV, KMT5A,
FAM162A, GJB6, TUBB2A, PHB1P11, SPRR1B, ADIPOR2, ESRP1, ARID3A, TMEM45A, USP53, CTTNBP2NL, WWC2, ARL15, SBSN, BRK1, ZNRF1, SIRAL2, SLC61A1, ROMO1, RP11-255H23.2, RANBP10, SDR9C7, DNAJB6, MAP1LC3A, TENT5B,
SPTLC1, DOCK9, EPO, H2BC4, GM2A, GARRE1, STN1, HMOX2, GFOD2, TCAF2, BORCS6, IVL, CITED2, TNFSF9, PRDX6, THBS1, MDFIC, HOMER2, AHNAK2, KLHL18, JARID2, CHMP4C, SMPD3, TUT7, ANXA9,
GSTA4, NCOA2, STXBP5, KCTD11, PGLYRP3, ESYT3, ATP2C2, TP53BP2, PTPN3, RAB7A, KLK13, TMEM127, SLC28A3, CALM1, CDH26, ADGRL2, NUAK2, KAT2B, PRSS8, TUBA4A, SPRR1A, KCMF1, TSG101, CPXM2, NGEF,
MGAT5, TMPRSS11D, PLCXD1, KRT2, ATG13, ADIRF, FLG, HMGA1, CCDC69, RASGEF1B, UBE2E2, SPIRE1, EPN1, MACO1, CES2, SLC22A23, PLIN3, TUFT1, TOX4, GAB2, LCE5A, CD68, PSEN2, ZHX3, ANKRD31,
TUBA1C, MAGI1, SPTLC3, SEC61G, SDR16C5, GID8, STRN, ABHD5, PKP3, SERPINB12, C6orf132, SPTSSB, EML1, AMPD3, TIPE3, LGALS7B, ACOX3, RNF103-CHMP3, RALGPS2, OVOL1, NR2F6, KLC3, FOXO3, RNF20, SDR42E1,
ABLIM1, PIGN, SH3GL3, ABHD12, ARK2N, ABCG4, DUSP14, ARHGEF4, CAMSAP3, PUSL1, ZRANB1, ARHGEF18, DSP, CST6, CTNNBIP1, LAD1, CYP2C18, CALML5, MLIP, AMMECR1, FGF11, SMOX, CIB2, SLC35E1, PCSK6,
BTBD9, ELL2, TMEM40, CDA, CDK19, FAM25C, MRPS10, MAPK14, DENND11, RRAGD, MXI1, SESN2, LAYN, HILPDA, PLA2G4B, HBP1, CREG2, ARHGEF37, ACP7, DHX32, PHETA1, ACP5, SULF2, CPT1C, USP25,
ATP6V1B2, KRT13, CYP2C9, PLA2G4F, POF1B, GREB1, BNIP3L, FABP5, UBE2V1, FGD2, RP11-599B13.9, MAP3K9, RORA, CDC34, WIPI2, LRRC8E, RGS20, GID4, BNIP3, DMKN, CEACAM19, WWC1, TMPRSS13, SASH1, SH3D19,
DDIT4, ATP6V1H, PAQR5, FBXO42, FAM25BP, MAP2, ABCC9, IL18, MYO6, ANKRD37, DUSP5, KRT6C, TCP11L2, HECTD1, ABHD6, UBE2F, PRSS3, KRT6A, PFKFB2, MTA3, TREX2, FABP5P7, GADD45A, MFSD11, PI4K2A

Set: Vaginal Depot Medroxyprogesterone Non-Hormonal GSE68229 1
Study: GSE68229
